Gene list: CRCGN017_MCF10A.TP53.M_24H:F10
Species: Homo sapiens
Database: Harmonizome dataset Carcinogenome Chemical Perturbation Carcinogenicity Signatures
Description: pyrimethamine 102.48 um perturbation at 24 h in MCF10A.TP53.M (Carcinogenome)
Set type: small molecule perturbation
Association: gene-small molecule perturbation associations by differential expression of gene following small molecule perturbation
Measurement: gene expression by L1000 assay

Increased expression (27):
ST3GAL5 KLHL21 RELB ABCC5 KCTD5 SPAG7 ABHD6 OLFML2B AMDHD2 HBB SKIC2 HBA1 MCM5 NFKBIA ST6GALNAC2 DHRS2 SLC27A3 MINDY1 SELENOW COMP INPP1 DBNDD2 PPIC KRT13 MYOD1
COX7A1 LINC02762

Decreased expression (47):
KIF14 UBE2C PSRC1 PLK1 TOP2A DHRS7 KIF20A ASPM CDC20 CCNB1 AURKA HMMR TXNRD1 HSPA1A CENPA GDF15 KIF4A HJURP CDCA8 PPP2R5E KPNA2 CDCA3 NEK2 PLEKHA8 PMCH
KIF18B NDC80 KIF11 MKI67 NCAPD2 RIMBP2 LBR NLK CCDC86 COG7 CDC42EP3 UTRN PTH1R SPC25 ERN1 EXOC2 TROAP INCENP KDM3A UBE2O TPX2 CCNF
